Organism: Homo sapiens
Source: Enrichr library LINCS L1000 Chem Pert
Set type: genes differentially expressed after treatment with a drug or compound
Resource: https://clue.io/

Up-regulated or higher (151):
A2M, ABCA1, ACKR3, ADH1B, ADIRF, ANGPTL2, APOC2, AQP1, ARHGAP32, ARL4C, ASPN, ATP2B2, BCL11A, BLNK, C1QB, C1R, C2, CA2, CADM1, CAMK2N1, CAPG, CAST, CCL5, CD44, CD74,
CD84, CD9, CEP70, CFD, CHI3L1, CHN1, CLU, COL1A2, COL3A1, COL6A1, COQ8A, CP, CPE, CST7, CXCL9, CXCR4, CYB561, CYP2E1, CYP2J2, DIXDC1, ECHDC2, EGR1, ELANE, ENPEP, ENPP2,
EPHX1, ERBB4, ESR1, EXPH5, FAM107A, FCER1G, FGFR2, FGL2, FMO2, FOLH1, FOLR1, FRY, FZD5, G0S2, GPM6A, GPM6B, GPNMB, GPR37, GUCY1A1, H1-2, HES1, HGF, HLA-DQB1, HSD11B1, IDO1,
IDS, ITGB2, KCNJ2, LAMP3, LDOC1, LYZ, MAN2A1, MEIS2, MMP12, MMP9, MT1E, MT1F, MXRA5, MXRA7, NGRN, NKG7, NR2F1, NR4A2, NT5E, NTS, PCDH17, PCSK1, PERP, PLVAP, PTN,
PTPN4, PTPRC, RAP1GAP, RARRES2, RBP4, RCAN2, REEP5, RETREG1, RGCC, RGS16, RGS5, RNF130, RPL31, S100A4, SDC2, SDS, SEL1L3, SELENBP1, SELENOP, SERPINB1, SERPINF1, SERPING1, SH3BGRL, SHANK2, SLC1A3,
SLC38A1, SLC75A1, SPARCL1, SPON1, SPON2, SPRY1, SST, STC1, SULF1, TDO2, TF, TGFB3, TMEM158, TMEM231, TMPRSS3, TNNT1, TPSAB1, TRBC1, TRIB2, TSPAN6, TYROBP, VAMP2, VEGFA, VSNL1, ZNF331,
ZNF91

Down-regulated or lower (72):
AKR1B10, ALDH1A1, ARHGAP29, ARMCX6, ATP1B1, AURKA, BLVRA, BNIP3, CBX1, CCNA2, CD24, CDKN3, CENPA, CLTA, CSE1L, CYP1B1, DAPK1, DKK1, DLGAP5, EIF2S2, FAM111A, FHL2, FOXO3, FZD7, GABRP,
GRSF1, GSPT2, HMGCS1, HNRNPD, HOXA10, HOXA5, HOXC6, HSPA8, IGFBP4, KPNB1, KRT10, KRT15, KRT7, MAGED1, MARCKS, NEDD9, NTRK2, NUP62, PACSIN2, PCNA, PDGFC, PDZK1IP1, PEG10, PHB1, PRKCA,
PSMG1, PTX3, RRAS2, RRS1, SCAND1, SEPTIN11, SLC7A1, SPDL1, SPINK1, SYNCRIP, TBC1D4, TCN1, TIMM9, TPM1, TRAM2, TRAPPC3, UBAP2, UBE2C, USP1, UTP3, VCP, XBP1

Gene list: LJP005 HA1E 24H-CGP-60474-10
